BRD-K59369769_N-(4-(4-(3-methyl-1H-pyrazol-5-ylamino)-6-(4-methylpiperazin-1-yl)pyrimidin-2-ylthio)phenyl)cyclopropanecarboxamide VX-680_MCF7_24.0_h_10.0_um
Homo sapiens, Harmonizome dataset LINCS L1000 CMAP Signatures of Differentially Expressed Genes for Small Molecules

Set type: small molecule perturbation
Association: gene-small molecule associations by differential expression of gene following small molecule perturbation
Measurement: gene expression by L1000 assay

Increased expression (100):
1060P11.3 ABCC3 ALCAM AMIGO2 ANO10 APOD AREG BTG1 CADM1 CCN2 CCNG2 CD163 CDKN1A CPA3 CPNE1 CPT1A CUTA DDIT4 DEFA5 DSP EIF3D ELF1 ERBB3 F13A1 FOXO4
FXR1 GADD45A GATA3 GPRC5A GREM1 GRN GSN H2AC6 H2BC21 H2BC4 H2BC5 H2BC8 HEBP1 HSD17B11 IFI27 IFITM1 IGBP1 IGFBP3 IMPDH2 IP6K2 IRS2 ITGB5 KIZ LRRFIP1 MAGED2
MAN1A1 MCL1 MKRN1 MPO MT1X MVP N4BP2L2 NBR1 NFKBIA NR4A2 NT5E OBSL1 OGT OSR2 PCDH9 PCM1 PIK3IP1 PLAU POLD4 POLR1D RAB13 RAP1GAP RFX5 RPL27A RPL38
RPS11 RPS27L SAT1 SELENOP SEMA3C SH3BP5 SIK1 SNHG32 SOX9 SPINK1 ST6GALNAC2 TBX3 TFPI2 TNS3 TOB1 TOB2 TSC22D3 VCAN VGLL4 WDR45 WIPI1 YPEL5 ZMAT3 ZMYND8 ZNF91

Decreased expression (141):
ACSL1, AGT, AKR1B10, AMD1, AP2S1, ASF1B, ATAD2, BIRC5, CA2, CA9, CACYBP, CALD1, CASP10, CCNA2, CCNE2, CD320, CD58, CDC25A, CDC45, CDC6, CDK1, CDK2, CDKN2C, CENPN, CENPU,
CEP55, CKB, CKS1B, CMC2, COPS3, CPE, DBF4, DCK, DLGAP5, DNAJC9, DOK5, DONSON, DSCC1, DTL, E2F8, EED, EIF1AX, EIF2S1, EIF4E, EIF4EBP1, EIF5, EIF5A, ENO1, EXO1, EZH2,
FABP5, FABP7, FANCI, FEN1, FH, FHL1, GALE, GALNT12, GCH1, GINS1, GINS2, GINS3, GLRX2, GTF2A2, H2AX, H4C3, HOPX, HSPA14, IMPA2, KCTD12, LIG1, LOXL1, LTF, LYN, MAD2L1,
MCM10, MCM2, MCM3, MCM4, MCM5, MCM6, ME1, MELK, MEOX2, MEX3D, MYBL2, NCAPG, NCAPG2, NCAPH, NIBAN1, OIP5, ORC6, PBK, PCLAF, PCNA, PDSS1, PLK4, POLE2, POLE3, POLR2E,
PPIF, PRIM1, PSAT1, PTGS1, RAD51, RAD51AP1, RAD54B, RFC2, RFC3, RFC4, RFC5, RMI1, RRM1, RRM2, S100A6, SCG2, SKP2, SLBP, SLC16A1, SLC16A3, SMC2, SPC25, SUB1, TAGLN2, TIMELESS,
TK1, TLCD3A, TMEM109, TMEM176A, TMEM176B, TMEM38B, TMEM70, TMPO, TNC, TWF1, UBE2M, UBE2N, UBE2S, UCHL5, UNG, ZWINT
